Set: Belinostat_CHP-212
Species: Homo sapiens
Database: Harmonizome dataset Tahoe Therapeutics Tahoe 100M Perturbation Atlas
Description: Belinostat perturbation in CHP-212 cell line (Tahoe Therapeutics)
Set type: drug perturbation
Association: gene-drug perturbation associations by differential expression of gene following drug perturbation
Measurement: gene expression by RNA-seq

Increased expression (100):
DDX1, HSP90AB1, HSP90B1, TOP2A, GBE1, VCL, P4HB, LPIN1, CENPF, HNRNPA2B1, ZSWIM6, PABPC1, SEPTIN9, HSP90AA1, NALF1, PCBP2, CANX, SPTBN1, SLITRK6, DCAF7, MYH9, MCL1, P4HA1, GAPDH, DNAJC5,
ENAH, SMYD3, PKM, VEGFA, MKI67, PTMA, CLTC, PCDH9, RPL7, EEF1G, TIMP3, HNRNPA1, AKAP12, AGAP1, ENO1, LIMCH1, PPM1D, TPM3, ASPM, APLP2, DTNA, VMP1, PRKDC, TPR, TIMP2,
INTS6, AKAP13, CPED1, EEF1A1, DST, RABGAP1L, RPS27, ATXN1, ZMIZ1, ASH1L, LRBA, KCNMA1, SPARC, PTPRM, ANXA2, FN1, BRD2, MSI2, UHMK1, ZNF638, BMPR2, SET, SPAG9, NUCKS1, DACH2,
ACTG1, MYL6, GNPDA1, ARL6IP1, CCDC88A, NFE2L1, HIVEP2, FXR1, REV3L, INSIG2, MLEC, NBEA, FNBP1, CDH10, LRP6, VIM, UBAP2, RBMX, CDH13, S100A9, CAPZA2, RPL37A, PRR11, ARRDC3, ZCCHC7

Decreased expression (100):
IGF2, TPST1, LGR5, SYT1, TRIO, FMN1, FRMD4A, MDM2, GULP1, CEMIP, RNF213, KLHL13, COL1A1, AKT3, SCN9A, SP100, PDE3A, LRFN5, NRP1, RIGI, ANGPT1, RPL38, AOPEP, RPS24, MBD5,
RBMS3, CACNA2D1, COL3A1, IFI16, SH3BP5, STAT1, PDE10A, HSPA5, TANC1, SLC44A1, HIF1A, TMSB10, TNFRSF19, COL4A5, TRPS1, CTNNA1, PARP14, HMBOX1, PARP4, JMJD1C, EXT1, USP15, THSD4, KIF21A, DENND4A,
KMT2C, PTPRK, BTAF1, ZFAND3, USP9Y, SIK2, NFE2L2, ZFC3H1, ELF2, WSB1, NFKB1, STRN3, CDK6, RBM20, RUNX1T1, IARS1, PPP2R2A, AKAP9, YWHAZ, SEPTIN2, NPEPPS, NFAT5, LONRF2, ZNF804A, PTPRD,
PTPRE, FAM107B, IER3, STXBP5, UBB, GAB2, NCAM2, MYO9A, MAP1B, WAC, YME1L1, EPC1, TBCK, MX1, H1-0, CACNB2, TRIM24, ARF1, AFF4, KDM2A, IFIH1, ZFR, RPL6, TMEM108, COPB2
